Gene list: Developmentally Abnormal Trigger Er GSE47019 2
Species: Mus musculus
Database: Enrichr library RNAseq Automatic GEO Signatures Mouse
Study: GSE47019
Set type: genes differentially expressed between conditions of a GEO RNA-seq study

Up-regulated or higher (250):
1700048O20Rik, Acot9, Acsl4, Acsm3, Adamts17, Adipor2, Adora1, Afap1l2, Agpat2, Agpat4, Ahcyl, Alas2, Aldh6a1, Aldh7a1, Amigo1, Ankrd29, Ano1, Anxa3, Arhgap18, Arhgef37, Arl5a, Arrdc3, Atoh8, Atp1b1, B3gnt7,
BC030336, Bcam, Bcl2a1a, Bend4, Bmp2k, Bnip3, Bnip3l, Bpgm, C1qtnf7, C2, Ca8, Cabcoco1, Casp4, Ccdc92, Cd7, Cd83, Cdo1, Cdon, Cers3, Ces2d-ps, Chrna4, Cirsr, Cldn10, Clic5, Cnn3,
Coch, Cpxm2, Csrp2, Cst7, Ctsd, Ahrr, Cyp1b1, Cyp26b1, Cyp26c1, Cyp2s1, Cytip, Dcbld1, Defb1, Dhx40, Dnajb3, Dpp4, Efcab12, Efna1, Emb, Eml5, Emp2, Entpd5, Fah, Fam110c, Fcgbpl1,
Fgf9, Fgfr2, Fitm2, Foxred2, Fsd1l, Fuom, Ggh, Ggt6, Gjb5, Glrx, Glud1, Gm10288, Gm10443, Gm13237, Gm13285, Gm14434, Gm14494, Gm15793, Gm16503, Gm19680, Gm266, Gm26920, Gm26965, Gm2a, Gm3636,
GM42742, Gm43064, Gm6030, Gm7666, Gm9843, Gmpr, Gpx4, Gsdme, Gstm5, Hba-a1, Hba-a2, Hbb-bs, Hbb-bt, Hdc, Hilpda, Hopx, Hpgd, Hpse, Hsdl1, Hyi, Id4, Ifitm1, Imp3, Igfbp3, Igfbp6,
Igha, Il1rn, Il3ra, Inmt, Inpp5f, Itpr2, Kcne1, Kiz, Klra14-ps, L1cam, Las1l, Ldhb, Loxl4, Lrat, Lrfn4, Lrp2, Lrrc31, Lypd1, Mapk12, Marchf2, Meox2, Mgll, Ms4a4b, Mt3, Mtr,
Mtrnr2l7, Myof, Nek5, Nek7, Nmnat2, Nrarp, Nsg2, Nsmce4a, Ntn4, Id3, Paox, Pcx, Pde4d, Pgap1, Pglyrp2, Plekhb1, Pmm1, Pnp2, Ppp1ccb, Prdm16, Proca1, Prr15, Prss23, Ptger2, Ptgs1,
Ptgs2, Rabep1, Raet1e, Rbbp9, Rbm24, Rhou, Rimklb, Rnf144b, Rorc, Rpl15-ps3, Rpl17-ps5, Rpl30-ps9, Rpl31-ps8, Rpl35rt, Rps7-ps3, Rsph3b, Rsph9, Rtl8a, S100g, Scel, Scnn1a, Sec23b, Sema3c, Sema3e, Aig1,
Sgk3, Sh3tc2, Siae, Slc23a3, Slc25a17, Slc31a2, Slc36a2, Slc48a1, Slc60a2-ps2, Slc6a15, Smpdl3b, Smtnl2, Sox5, Sprr2g, St3gal6, Stk26, Sult1d1, Tax1bp1, Tesk2, Tfam, Tgfbi, Tmem178, Tmem38a, Tmem65, Tmigd1,
Tom1l1, Tox3, Tpbg, Trim13, Trim23, Trpm6, Ttbk2, Ttc12, Ttll7, Txnip, Ube2b, Ucp3, Ugt1a6a, Ugt1a6b, Usp51, Vwa2, Wdr93, Wls, Wnt11, Wnt6, Yaf2, Zbtb32, Zbtb8b, Zfp52, Zfp874b

Down-regulated or lower (250):
Ada, Add2, Adgre5, Adgrg6, Adgrg7, AF529169, Ahcyl2, Aldh1a2, Alox15, Ankrd35, Anpep, Ap1s2, Arg1, Arhgap32, Arhgap39, Ass1, Atf6b, Atp10b, Atp8a1, BC030870, Bcl9, Bhlhe40, Bloc1s2-ps, Bsn, Bspry,
Cacna1g, Capn3, Caskin2, Ccdc88c, Cckbr, Cdc25a, Cdk18, Cdkn1a, Ceacam1, Cep85, Cfap74, Cftr, Cish, Cldn2, Coro2a, Crocc, Crtac1, Csk, Ctf2, Ctnnd2, Cux1, Cxcl10, Cyp21a1, Ddit4, Dio2,
Dmbt1, Dnhd1, Dnm2, Dolpp1, Dpp9, Dsel, Dsp, Dynll2, E030037K01Rik, Eefsec, Elf3, Eml6, Emx2, Endod1, Ephb2, Esrra, Evpl, Fam124b, Fam171a2, Fasn, Fbxl19, Fcgbp, Fchsd2, Fes, Fgfrl1,
Fhip1b, Fyb2, Gadd45g, Galnt3, Galnt4, Gata2, Gbf1, Gbp6, Gbp9, Gm17084, Gm28036, Gm6345, Gm6793, Gm7357, Gng12, Golm1, Grik4, Grin1, Gse1, Gsg1l, Gvin-ps6, Gvin2, Hgfac, Hnrnph3, Hnrnpm,
Hs3st3b1, Hsd11b2, Il4i1, Irag2, Irak4, Itgam, Itprid1, Jak3, Kbtbd7, Kcnc3, Kctd13, Klf4, Klk1, Klk1b21, Kri1, Krt86, Krt87, Laptm5, Lcn2, Leng1, Lif, Lrig1, Lzts3, Mall, Mbd6,
Micall2, Midn, Miga1, Mlph, Muc1, Muc20, Muc4, Mycl, Myh14, Myo18a, Myo3b, Naip1, Nbeal2, Ngfr, Nol4l, Nrap, Nrbp2, Osbpl10, Osbpl7, Ovol2, P2ry14, Padi1, Padi2, Padi3, Padi4,
Pag1, Pdlim7, Pfkfb4, Piezo1, Pitpnb, Pla1a, Plch1, Plch2, Plcz1, Plekha6, Plekhg3, Plxdc1, Pou2af3, Ppp1r1b, Prdm11, Prima1, Prr13, Ptger1, Ptprs, Rab11fip1, Rapgefl1, Rara, Rnf111, Rnf150, Rnf183,
Rnf19b, Rnf43, Rnpep, Robo1, Rrbp1, Rreb1, Rundc3b, Rxfp1, Sack1c, Scml4, Sdk1, Sema3f, Sema4d, Septin5, Septin9, Serpina9, Sertad4b, Sez6l, Sfn, Sh3pxd2b, Sipa1l3, Skil, Dda1, Slc23a4, Slc37a1,
Slc5a9, Slc60a1, Slitrk3, Smarca4, Smpd1, Sox7, Spink12, Spred2, Ssbp3, St6galnac5, Stap2, Stard8, Stat5a, Stc2, Stk10, Stk38, Tcf7, Tcirg1, TCTE3, Tex2, Tjp3, Tmem131l, Tmem44, Tmprss11d, Tmsb10,
Tnfrsf11a, Tnr, Togaram2, Lcp1, Tpm3, Trib2, Trim46, Trp53bp2, Tspan15, Ttc9, Txnrd1, Unc5cl, Usp43, Usp49, Vac14, Vav2, Vps37b, Wfs1, Wnt4, Xpnpep1, Zan, Zfp618, Zfp629, Zfp703, Zmynd8
